clomifene-1269
Homo sapiens, Harmonizome dataset CMAP Signatures of Differentially Expressed Genes for Small Molecules

Set type: small molecule perturbation
Association: gene-small molecule associations by differential expression of gene following small molecule perturbation
Measurement: gene expression by microarray

Increased expression (98):
- ABHD17B (abhydrolase domain containing 17B, depalmitoylase)
- ADAM10 (ADAM metallopeptidase domain 10)
- AP1S1 (adaptor related protein complex 1 subunit sigma 1)
- ARIH2 (ariadne RBR E3 ubiquitin protein ligase 2)
- ARL4C (ARF like GTPase 4C)
- ASAP1 (ArfGAP with SH3 domain, ankyrin repeat and PH domain 1)
- ASXL1 (ASXL transcriptional regulator 1)
- ATP11A (ATPase phospholipid transporting 11A)
- ATP13A3 (ATPase 13A3)
- ATP1B1 (ATPase Na+/K+ transporting subunit beta 1)
- AURKA (aurora kinase A)
- BACE1 (beta-secretase 1)
- BCAT1 (branched chain amino acid transaminase 1)
- BRD3OS (BRD3 opposite strand)
- BRF2 (BRF2 general transcription factor IIIB subunit)
- CAPN5 (calpain 5)
- CASP2 (caspase 2)
- CBL (Cbl proto-oncogene)
- CD46 (CD46 molecule)
- CDC14A (cell division cycle 14A)
- CRAT (carnitine O-acetyltransferase)
- CYB561 (cytochrome b561)
- CYBB (cytochrome b-245 beta chain)
- CYRIA (CYFIP related Rac1 interactor A)
- DDX3X (DEAD-box helicase 3 X-linked)
- DTNA (dystrobrevin alpha)
- DTX2P1-UPK3BP1-PMS2P11 (DTX2P1-UPK3BP1-PMS2P11 readthrough, transcribed pseudogene)
- ERN2 (endoplasmic reticulum to nucleus signaling 2)
- FEZ2 (fasciculation and elongation protein zeta 2)
- FOXJ3 (forkhead box J3)
- FYB1 (FYN binding protein 1)
- GK (glycerol kinase)
- GNA13 (G protein subunit alpha 13)
- GNAQ (G protein subunit alpha q)
- GPATCH3 (G-patch domain containing 3)
- GTF2I (general transcription factor IIi)
- GTSE1 (G2 and S-phase expressed 1)
- H3C10 (H3 clustered histone 10)
- HNRNPH1 (heterogeneous nuclear ribonucleoprotein H1)
- IL1RAP (interleukin 1 receptor accessory protein)
- INO80D (INO80 complex subunit D)
- ITM2B (integral membrane protein 2B)
- KIF1A (kinesin family member 1A)
- KIR2DL5A (killer cell immunoglobulin like receptor, two Ig domains and long cytoplasmic tail 5A)
- KLF3 (KLF transcription factor 3)
- KPNA5 (karyopherin subunit alpha 5)
- LIG4 (DNA ligase 4)
- LSM14A (LSM14A mRNA processing body assembly factor)
- LYST (lysosomal trafficking regulator)
- MACF1 (microtubule actin crosslinking factor 1)
- MAPK14 (mitogen-activated protein kinase 14)
- MAT2A (methionine adenosyltransferase 2A)
- MCL1 (MCL1 apoptosis regulator, BCL2 family member)
- MDM2 (MDM2 proto-oncogene)
- MINK1 (misshapen like kinase 1)
- MOCS3 (molybdenum cofactor synthesis 3)
- MX1 (MX dynamin like GTPase 1)
- NCOA2 (nuclear receptor coactivator 2)
- NEK1 (NIMA related kinase 1)
- NEK2 (NIMA related kinase 2)
- NEU3 (neuraminidase 3)
- PDE4B (phosphodiesterase 4B)
- PIK3CD (phosphatidylinositol-4,5-bisphosphate 3-kinase catalytic subunit delta)
- PIP5K1A (phosphatidylinositol-4-phosphate 5-kinase type 1 alpha)
- PLD1 (phospholipase D1)
- PPP1R3D (protein phosphatase 1 regulatory subunit 3D)
- PRKAR1A (protein kinase cAMP-dependent type I regulatory subunit alpha)
- PTAFR (platelet activating factor receptor)
- QKI (QKI, KH domain containing RNA binding)
- RAB23 (RAB23, member RAS oncogene family)
- RFK (riboflavin kinase)
- RRBP1 (ribosome binding protein 1)
- SCAMP1 (secretory carrier membrane protein 1)
- SIGLEC7 (sialic acid binding Ig like lectin 7)
- SKP2 (S-phase kinase associated protein 2)
- SLC11A2 (solute carrier family 11 member 2)
- SMAD3 (SMAD family member 3)
- SNTB2 (syntrophin beta 2)
- ST8SIA4 (ST8 alpha-N-acetyl-neuraminide alpha-2,8-sialyltransferase 4)
- STOM (stomatin)
- STS (steroid sulfatase)
- STX16 (syntaxin 16)
- STX3 (syntaxin 3)
- TEDC2 (tubulin epsilon and delta complex 2)
- TFG (trafficking from ER to golgi regulator)
- TGDS (TDP-glucose 4,6-dehydratase)
- TLE4 (TLE family member 4, transcriptional corepressor)
- TMEM63A (transmembrane protein 63A)
- TNFRSF12A (TNF receptor superfamily member 12A)
- TNFRSF21 (TNF receptor superfamily member 21)
- TSNAXIP1 (translin associated factor X interacting protein 1)
- UAP1L1 (UDP-N-acetylglucosamine pyrophosphorylase 1 like 1)
- UPF1 (UPF1 RNA helicase and ATPase)
- VDAC3 (voltage dependent anion channel 3)
- WDTC1 (WD and tetratricopeptide repeats 1)
- WSB1 (WD repeat and SOCS box containing 1)
- ZBTB6 (zinc finger and BTB domain containing 6)
- ZNF589 (zinc finger protein 589)

Decreased expression (99):
ABCF3, ABHD18, ACVR2B, ANAPC2, ANPEP, ATG9A, AZU1, BAK1, BBC3, BRMS1, C11orf68, C2CD2, CAMTA2, CARM1, CD151, CDK3, CEL, CEP170B, CFL1, CFP, CHMP1A, CIDEB, CIRSR, CLN6, CORO7,
CPNE1, CPSF7, DDX31, DDX56, DVL1, EGR2, EGR3, ERCC2, FBRS, FBXL15, FES, FKBP14, FKBP2, GMEB1, GRWD1, HP, JUNB, KATNIP, KBTBD4, KCTD13, KIF3B, KLHL21, KPTN, LIN37, LRIG2,
LRP5L, LRRC42, LSP1, MAP3K11, MGMT, MLC1, N4BP2L2-IT2, NAA80, NDE1, NRBP1, NRGN, NTSR1, ORAI3, PBX3, PLEKHA5, PNMA1, POLR3D, RBM6, RCC1L, RELB, RHOB, RPS6KA1, RTL8C, SCAMP4, SH3GL1,
SKI, SLC67A1, SPON2, TBX19, TET3, TIMM50, TM7SF3, TMEM11, TMEM160, TNFSF14, TNNT1, TRIM26, TRIM28, TUFT1, TXNL4B, UBQLN4, USB1, VILL, ZC3H12A, ZNF345, ZNF606, ZNF669, ZNF787, ZNF862
